# cefalonium-4245

Organism: Homo sapiens
Source: Harmonizome dataset CMAP Signatures of Differentially Expressed Genes for Small Molecules
Set type: small molecule perturbation
Association: gene-small molecule associations by differential expression of gene following small molecule perturbation
Measurement: gene expression by microarray

Increased expression (98):
ACSM3 AHNAK APOE ARL2BP ATP6V0A1 ATXN7L1 BCL2 BRF1 BTG2 CACNA2D3 CCDC121 CCDC28B CCDC7 CD6 CDC14A CEBPD CFAP410 CNTN1 COL4A6 CROCCP3 CSN3 CYBA CYP2C9 DCTN1 DCTN2
DMRT1 DNMT3A EPHA5 EPS8L1 FCN2 FGF18 FRMD4B FUT1 GAS2 GAS7 GK3 GLYAT GNAQ GPLD1 HAP1 HAPLN1 HIPK3 HOXC11 HTR1E IFI44 IFT27 IL1RN ITIH2 KAZALD1 KRT32
LMO1 LRIG1 MAGEA8 MIER2 MMRN1 MST1 MTMR3 NF1 NFKBIB NRP2 NTNG1 OXCT2 PDCD2 PDE10A PGP PHOX2B PKNOX1 PKP4 PLEKHG3 PRKG1 PTPRB PTPRO RAB6B RUNX1 SAFB
SLC12A3 SLC2A1 SLC2A11 SLC30A5 SLC66A1 SMAD4 SOCS3 ST3GAL4 SUGP1 SWAP70 TBC1D8B TBXA2R TMCC1 TMEFF1 TMEM63A TNFRSF4 TRD TULP2 UCHL1 YWHAH-AS1 ZNF214 ZNF268 ZNF79

Decreased expression (99):
- ACE (angiotensin I converting enzyme)
- ADAM2 (ADAM metallopeptidase domain 2)
- ALOX12 (arachidonate 12-lipoxygenase, 12S type)
- ALPK1 (alpha kinase 1)
- B3GNT3 (UDP-GlcNAc:betaGal beta-1,3-N-acetylglucosaminyltransferase 3)
- BFSP1 (beaded filament structural protein 1)
- CAPN15 (calpain 15)
- CASP5 (caspase 5)
- CBX8 (chromobox 8)
- CCDC198 (coiled-coil domain containing 198)
- CCL2 (C-C motif chemokine ligand 2)
- CCNO (cyclin O)
- CNOT3 (CCR4-NOT transcription complex subunit 3)
- COMP (cartilage oligomeric matrix protein)
- CPNE7 (copine 7)
- DGCR5 (DiGeorge syndrome critical region gene 5)
- EDN1 (endothelin 1)
- EFHD2 (EF-hand domain family member D2)
- EYA3 (EYA transcriptional coactivator and phosphatase 3)
- FAM186A (family with sequence similarity 186 member A)
- FAM86C1P (family with sequence similarity 86 member C1, pseudogene)
- FARP2 (FERM, ARH/RhoGEF and pleckstrin domain protein 2)
- FGF20 (fibroblast growth factor 20)
- FGL1 (fibrinogen like 1)
- FKBP5 (FKBP prolyl isomerase 5)
- FURIN (furin, paired basic amino acid cleaving enzyme)
- GABRP (gamma-aminobutyric acid type A receptor subunit pi)
- GPR75 (G protein-coupled receptor 75)
- GRM4 (glutamate metabotropic receptor 4)
- H1-6 (H1.6 linker histone, cluster member)
- H2BC15 (H2B clustered histone 15)
- HAMP (hepcidin antimicrobial peptide)
- HERC3 (HECT and RLD domain containing E3 ubiquitin protein ligase 3)
- HPR (haptoglobin-related protein)
- HSPB6 (heat shock protein family B (small) member 6)
- IFNA17 (interferon alpha 17)
- IL36RN (interleukin 36 receptor antagonist)
- KANSL3 (KAT8 regulatory NSL complex subunit 3)
- KLHL25 (kelch like family member 25)
- KLHL36 (kelch like family member 36)
- LATS1 (large tumor suppressor kinase 1)
- LENEP (lens epithelial protein)
- LIME1 (Lck interacting transmembrane adaptor 1)
- LLPH (LLP homolog, long-term synaptic facilitation factor)
- LTC4S (leukotriene C4 synthase)
- LY6D (lymphocyte antigen 6 family member D)
- LY6E (lymphocyte antigen 6 family member E)
- LYL1 (LYL1 basic helix-loop-helix family member)
- MED31 (mediator complex subunit 31)
- MFGE8 (milk fat globule EGF and factor V/VIII domain containing)
- MRM1 (mitochondrial rRNA methyltransferase 1)
- MTSS2 (MTSS I-BAR domain containing 2)
- MYL9 (myosin light chain 9)
- MYO15A (myosin XVA)
- MYO1F (myosin IF)
- NDP (norrin cystine knot growth factor NDP)
- NOTCH4 (notch receptor 4)
- NPFFR1 (neuropeptide FF receptor 1)
- OSBP2 (oxysterol binding protein 2)
- PDE6C (phosphodiesterase 6C)
- PIP (prolactin induced protein)
- PODNL1 (podocan like 1)
- POLL (DNA polymerase lambda)
- PPP1R3C (protein phosphatase 1 regulatory subunit 3C)
- PRB3 (proline rich protein BstNI subfamily 3)
- PRKG2 (protein kinase cGMP-dependent 2)
- PRM2 (protamine 2)
- PRSS8 (serine protease 8)
- QPCTL (glutaminyl-peptide cyclotransferase like)
- RAPSN (receptor associated protein of the synapse)
- RELB (RELB proto-oncogene, NF-kB subunit)
- REM1 (RRAD and GEM like GTPase 1)
- RGCC (regulator of cell cycle)
- SAYSD1 (SAYSVFN motif domain containing 1)
- SCAMP4 (secretory carrier membrane protein 4)
- SCARA3 (scavenger receptor class A member 3)
- SCUBE3 (signal peptide, CUB domain and EGF like domain containing 3)
- SIX3 (SIX homeobox 3)
- SLC5A2 (solute carrier family 5 member 2)
- SLC9A1 (solute carrier family 9 member A1)
- SLC9A2 (solute carrier family 9 member A2)
- SOX12 (SRY-box transcription factor 12)
- SRD5A3 (steroid 5 alpha-reductase 3)
- TBC1D17 (TBC1 domain family member 17)
- TBKBP1 (TBK1 binding protein 1)
- TIGD6 (tigger transposable element derived 6)
- TINAGL1 (tubulointerstitial nephritis antigen like 1)
- TLN1 (talin 1)
- TMEM212 (transmembrane protein 212)
- TNFSF12 (TNF superfamily member 12)
- TSNAXIP1 (translin associated factor X interacting protein 1)
- UNC93B1 (unc-93B1 regulator of TLR signaling)
- USP20 (ubiquitin specific peptidase 20)
- VGF (VGF nerve growth factor inducible)
- WNT1 (Wnt family member 1)
- ZFHX3 (zinc finger homeobox 3)
- ZNF222 (zinc finger protein 222)
- ZNF480 (zinc finger protein 480)
- ZYX (zyxin)
